Organism: Homo sapiens
Source: Harmonizome dataset LINCS L1000 CMAP CRISPR Knockout Consensus Signatures
Set type: gene perturbation
Association: gene-gene associations by differential expression of gene A following perturbation of gene B
Measurement: gene expression by L1000 assay

Increased expression (250):
DNAJA3 HS2ST1 CXCL14 TFPI TNC PRDX2 CD40 CLEC2B SELENOP COPS7A AQP3 FASN SDC2 CXCL9 CA2 XIC MAP7 IMPA2 HOXC6 MMP1 PRKD3 SPRR1B SPINK5 RAPSN MT1E
NUCKS1 SUB1 SLC2A4RG S100A2 NNMT CXCL6 TXLNA FGFR3 GAL ZNF512B KRT5 HOPX BEX1 PCK1 EIF4G1 CCNF PMP22 PLK1 KRT17 KRT1 PTPRZ1 ANP32A SERPINB4 TMX1 GATM
GBP1 DUT KIF14 OLFM1 NID1 CNN3 FBXO11 SEC14L1 PDGFD CTBP1 HOXC10 PCSK1 KRT10 UNG TSPAN12 LMNB1 SLC39A8 TFDP1 CDC25B CIT ASF1B TMEM45A CDC7 KIF18B DIO2
LAMP5 MPZL2 POLE2 CYP2B6 LCP1 LAMC1 NPTX2 DCXR CDCA4 ADAMDEC1 ADORA2B PRC1 DPYD NETO2 VCAM1 CSK SLC6A8 MEX3D ALDH3A2 KRT6A C1QA HSPB1 GSTA1 SERPINB3 KIF20A
IGFBP2 FADS1 TFAP2C SNX10 MELK MSX1 GAS1 PLIN2 SLCO4A1 P4HB HMGB1 SUV39H1 COL18A1 SRSF1 CENPE RAD23A SREBF1 MCTP2 MMRN1 ANP32E ACADM SDC3 MPHOSPH9 CDKN2C SHMT1
BNIP3 SPRR1A KRT6B ADGRG6 UGT2B17 BIRC5 DHFR FOXF1 TMEM158 MCM3 ICMT RDX IDH2 A2M PHB2 ZNF750 PPP2R2B CROCCP2 SLC29A1 DMD MTA1 NCAPG2 DDX46 RXRA E2F8
MTHFD1 FOXM1 MEN1 DSC2 MAPKAPK2 CEBPA ALDH4A1 OIP5 PRKDC BMI1 MKNK1 SLC47A1 HMG20B GSAP CD164 LAMA4 FSTL1 RCN2 PRF1 CALR ARNT2 EDNRB PAXBP1 ASPM GBE1
GCK TOP2A NUP160 RAD51AP1 GLTP LIG1 SERPING1 DIRAS3 HELLS GLYR1 SRRM1 ISL1 DLD PTCH1 RGS13 AKR7A2 TMEM176B HDAC1 C1QB FANCG MT1F MCF2L CASP7 SPEN RPA1
HSD17B6 SPC25 CDCA3 HS3ST1 CDH2 ADARB1 HEY1 KRT2 PAFAH1B1 CEP43 TIMELESS AQP1 CD36 DCHS1 PLS3 RNGTT SKP2 TAF5 TMEM109 DOCK4 PBX1 GUCY1B1 WDTC1 HIBCH TPI1
SCGN HOXA5 WEE1 SERPIND1 CENPB KIF15 CGA MBL2 ABCD3 GIPC2 PTMS PLCB3 MARK1 PDGFA ELP1 LUC7L3 GIMAP5 RAPGEF5 DEK BEX3 SFN SLC37A4 KCNJ15 UNC13B SRSF4

Decreased expression (250):
LCN2, CHAC1, ADO, CDKN1A, FIS1, S100P, HSPA1A, IER5, RPS4Y1, IFI6, ASNS, ATF3, GPRC5A, KRT19, IFI27, TSPAN8, SFRP4, IFIT1, CRYAB, SPINK1, CALB1, TM4SF1, ISG15, ANXA4, INHBA,
EGR2, TNFAIP3, BIK, ADD3, LBH, MICAL2, BHLHE41, BEX4, TIPARP, HERC6, CFB, DEPTOR, ASS1, ANXA11, COL14A1, CEACAM6, ZMAT3, GSTP1, DEFB1, TP53I3, POLDIP2, IGFBP6, MDK, ACTA2, ANXA3,
PHLDA1, CYP1B1, DDIT3, PLK2, NT5E, S100A11, KLK11, MX1, MVP, GPX2, H2BC5, YPEL5, PLBD1, LTF, TNNC1, GALNT3, EPCAM, CXCL8, PHLDA2, HSPA6, FTH1, LGALS3BP, PSAP, BIRC3, IFIT3,
ARPC1B, CEMIP, DNAJB1, CSRP2, MYOF, TSPAN1, INPP4B, BUD31, HSPH1, ZNHIT1, NRBF2, PLAAT4, ANXA1, H2AC6, TMBIM1, CAPG, NIBAN1, RPS27L, PPP1R15A, ECM1, CCL20, CLTB, SAT1, BTG2, LTBP2,
SNHG32, AREG, LGALS3, KLK10, TRIM22, THBS2, ZKSCAN1, MBOAT7, UPP1, HMOX1, ZFPM2, TFPI2, LAMC2, GARS1, PDZK1IP1, SLC39A4, FBLN1, TFDP2, PSEN1, PHLDA3, CYBB, SH3YL1, RGS10, SEMA3B, STC2,
ELF3, G0S2, MAP1LC3B, LAMB3, CEBPG, SERINC5, P4HA2, FXYD3, DACT1, RELB, OGN, SEMA3C, GABARAPL1, CYBA, CDH1, VCAN, DCN, WDR45, TAX1BP3, SLC7A7, SORT1, AKAP12, SQSTM1, NUDT9, TMC5,
ISLR, PLAAT3, IL2RG, HERPUD1, SPR, BMP4, CLDN7, ZBED2, UBE2L6, SLC1A1, CD86, IFIH1, UBFD1, IRF9, MYRF, CHIC2, ISG20, PMAIP1, NCF2, RABAC1, TNIP1, SLC3A2, RIPK2, JAK1, TGIF1,
MME, NUDT4, LIF, OPTN, MOSPD1, GAS6, GATA6, PTPRK, VAMP8, CLEC11A, COX7A1, C1orf54, STK39, AOC1, PRELP, PALLD, NEU1, SLC7A11, DDIT4, ODC1, IFIT5, SH3TC1, PSMB9, CORO1A, ELN,
HDAC9, RHOBTB1, ERAP2, STEAP1, DPYSL2, DPEP1, AGR2, ATP6V1G1, KDM5D, TSPO, THBS3, TENT5A, ALOX5AP, LXN, PTHLH, FMOD, AZGP1, ACOT7, SPINT1, TPD52L1, SRPX, SLPI, IGLL1, DHRS2, SCG5,
SOX4, GSDME, DHRS7, AP2B1, RNF7, SAMD9, RAB11FIP1, GADD45A, CEBPB, ITGAM, S100A10, NFKB2, DSP, GDF15, TNFAIP8, MFAP5, MZB1, SULT1C2, EYA2, TADA2A, SSPN, CES1, MICAL1, COPG1, EIF1AY

Set: ACACB
acetyl-CoA carboxylase beta. Acetyl-CoA carboxylase (ACC) is a complex multifunctional enzyme system. ACC is a biotin-containing enzyme which catalyzes the carboxylation of acetyl-CoA to malonyl-CoA, the rate-limiting step in fatty acid synthesis. ACC-beta is thought to control fatty acid oxidation by means of the ability of malonyl-CoA to inhibit carnitine-palmitoyl-CoA transferase I, the rate-limiting step in fatty acid uptake and oxidation by mitochondria. ACC-beta may be involved in the regulation of fatty acid oxidation, rather than fatty acid biosynthesis. There is evidence for the presence of two ACC-beta isoforms. [provided by RefSeq, Jul 2008] (NCBI Entrez Gene Database, 32)
Link: https://ncbi.nlm.nih.gov/gene/32
